scopoletin
Homo sapiens, DSigDB

Evidence: expression signature from Connectivity Map microarrays

Up in MCF7 cells (1):
EGR3
